Gene set: LJP006 HS578T 3H-selumetinib-0.12
Species: Homo sapiens
Database: Enrichr library LINCS L1000 Chem Pert
Set type: genes differentially expressed after treatment with a drug or compound
Resource: https://clue.io/

Up-regulated or higher (23):
DEFB1, ME1, TPSB2, DCN, SOX4, ASPN, IGHD, TPSAB1, TNFSF10, LPL, CPA3, HPGD, PPP1R3C, SPINK1, SRGN, RGS5, RGS1, FGG, C1R, C1QA, TFPI, SESN1, IGHM

Down-regulated or lower (38):
CCND1, RARRES1, LTF, HBEGF, KRT15, PLAAT3, LGALS2, FOSL1, DSP, PCNA, EREG, PLAUR, DDX3Y, NEDD9, PHLDA2, HMGA2, KDM5D, OAT, CLEC11A, JUN, PRNP, CYBA, STX1A, ENC1, TFF1,
MYC, EGR3, SOX9, DUSP6, PCLAF, CCND2, ALDH2, GABRP, F2RL1, DKK1, TRIM2, EGR1, EIF1AY
